# Long-Term Y-27632 Increasing Igfbp-5 GSE135934 1

Organism: Homo sapiens
Source: Enrichr library RNAseq Automatic GEO Signatures Human
Set type: genes differentially expressed between conditions of a GEO RNA-seq study

Up-regulated or higher (250):
AC004231.7, ACP3, ACTB, ADCY7, ADGRD1, ADRA1B, AJUBA, AKAP7, ALDH1A3, ALPK2, AMOTL2, AMPD3, AMZ1, ANKRD1, ANKRD13A, AQP11, ARHGAP18, ARID5B, ARSK, ATAD2, ATF5, ATP10D, ATP1B1, B4GALT4, BCL6,
BEX1, BOK, BRIP1, C6orf132, CAP2, CARD6, CASP8, CCBE1, CCDC71L, CCL2, CCL7, CCN1, CCN4, CCNA2, CD83, CDA, CDCA5, CENPU, CEP97, CHML, CHN1, CILK1, CITED2, CNNM1, CNST,
COBLL1, CPM, CPPED1, CRIM1, CSF1, CTD-2192J16.17, CTNNAL1, CTSC, CXCL16, CYLD, DAAM1, DBF4, DHCR24, DIO2, DLC1, DMD, DNAJC6, DPF3, DTWD2, EFHD1, EGF, ELOVL2, ENC1, EPG5, EPHA2,
EPHA4, ERBB3, ERCC6L, ERICH5, ESCO2, EVA1A, EXTL1, F2RL2, FAM111B, FAM184B, FBXO5, FGF5, FILIP1, FKBP5, FLNB, FLT1, FZD2, FZD4, GAS1, GDAP1, GFRA1, GINS2, GLCCI1, GLIPR1, GLS,
GRAMD2B, GYG1, H4C3, HEXIM1, HLTF, HMGCR, HPS5, HYI, ICAM1, IFI44, IFIT5, IL12A, IL7R, INSIG1, JADE1, KCNQ3, KCTD4, KIAA0586, KIF17, KIT, KLF5, KLHL29, KLHL33, KRT18, KRT7,
KRTAP2-3, LANCL2, LATS2, LAYN, LDHA, LIMS4, LOC102724594, LRRN3, LZTS1, MACIR, MACROH2A2, MAML2, MATN2, MBNL2, MCUB, MEST, MID1, MND1, MOK, MPP4, MSMO1, MTHFS, MVK, MYO1B, MYO7B,
MYOCD, MYPN, NAP1L2, NAT1, NAV3, NCEH1, NDC1, NDST1, NEGR1, NF2, NFASC, NIN, NLRP10, NMT2, NRCAM, NRDC, NRXN3, NSF, OCIAD2, OLR1, OXTR, PDE1C, PDHB, PEG10, PELI1,
PGRMC2, PKD2, PLCB4, PLEKHA2, PM20D2, PPME1, PPT1, PRKAG2, PRKCA, PROX1, PSG3, PSG4, PSTPIP2, PTPN2, RAB15, RAD51AP1, RANGAP1, RASAL2, RBM3, RBMS2, RBMS3, RBMX, RFWD3, RHEBP2, RIPPLY3,
RNF144B, RP11-12A20.7, RP11-403F21.4, RP11-73M18.2, RRM1, RRM2, S1PR5, SCN9A, SDC1, SDC4, SERPINB7, SGK1, SH2D4A, SH3RF1, SHROOM2, SKP2, SLC39A10, SLC9A7, SLFN12, SMS, SNAP25, SOCS3, SPP1, SRGN, STAMBPL1,
STIL, STYK1, TACSTD2, TAGLN, TEAD4, TENM2, TENT5B, TGIF2, TIGD2, TLR4, TMEM131L, TMPO, TNFRSF1B, TOMM34, TPMT, TUBA5P, TUFT1, UBE2T, UGCG, USP43, VWA7, ZBTB18, ZDHHC23, ZNF462, ZWINT

Down-regulated or lower (250):
GAA LTBP4 ELFN1 SEMA5A BMERB1 LTBP1 ATG16L2 CRABP2 SPNS1 RP11-611L7.2 DKK3 IGFBP5 METRNL DNHD1 LRRC24 PLCB3 EFCAB13 RP11-576C2.1 LRRFIP1 COMP LACC1 BMF ATP2A3 SMN2 HEATR4
NTSR1 WHR1 COL15A1 PARM1 VEGFB LRFN5 BBOF1 HECW1 SLC34A3 EBF4 RNASEK-C17orf49 PTPRU DIRAS1 ADORA1 NEFL FAM86B3P HTR3B CYP2A7 STRA6 ARPC4-TTLL3 CORO2B FHIP1B OAF SLC23A3 ADAMTS14
GS1-393G12.13 RNF175 HSD3B7 TMEM187 PDK4 ZBTB7B PLBD2 CRYM FRAS1 C3orf80 SERPINE2 MAST2 ABLIM3 TBC1D16 LYST ADCY3 KLHL13 PDGFA AHR AC018755.16 RABL2B GRINA STMN3 WNT9A SFRP2
CH17-260O16.1 BGN EMP3 BCL2L11 CTSD RAG1 CLMB UNC5B IFT20 PRCD PDGFRB COL6A2 RP11-465B22.3 GRIK2 C6orf141 GPC6 NAA80 KIF3B TTC14 BCL2L2-PABPN1 THOC6 SSC5D MAP1B POU6F1 AC002398.9
A4GALT SHC2 MEGF8 WWTR1 UAP1L1 PLXNA3 RNF39 SHC3 CTD-2666L21.1 ZNF837 SEC31B CRLF1 SNX8 FST ITPR3 LYPD5 MAP4K4 ZBTB47 ARMCX3 NAGLU PTPRG NBL1 TENM4 ADGRB3 PARP6
SSX2IP CRTC1 HSF4 GPR153 PLXNA4 PDLIM7 ZFP36L1 UNC93B1 C8orf44-SGK3 ULK1 FBXW5 SNX9 H2AC6 RP11-762I7.5 HSD11B1 RAB33A KIF26A DNAJC4 IL7 COL23A1 CPZ AL034550.1 PCDH12 ITGB1P1 NR2F1
PPP1R9B CLIP2 PLXNA1 AC145212.1 OVGP1 UCN ATP2B1 HCFC1R1 COL16A1 CYP4V2 GAP43 RNF144A SYT14 ITPRIPL2 PRRX1 HMCN1 DENND6B ADAMTS10 PLAC9 SNED1 IGIP FAM43A KCNS2 UBE2E3 ATXN1
CPNE7 CNIH3 TNFSF13B MN1 RP4-635E18.9 RP11-571M6.15 CYGB TRIOBP MYBPH MIB2 SBF1 GREM2 ENOX1 STAG3L1 HOMER2 KLF4 TPRG1L TMCC3 G0S2 PLCXD3 ADGRB1 PRKY TRIB2 BCO2 LAMA2
SLC38A1 COLQ TCF7 PCDHGA11 CYP4F8 COL18A1 PPARA MMP11 TRIM74 STMN2 CD276 NPR1 PRMT2IP NAV1 CADPS TG RP11-295K3.1 COL6A3 PGF EPHA3 LSP1 ARSA ADCY1 CD81 ACVR2A
AC004985.12 C1QTNF3 CACNG7 SEPTIN9 ZEB1 ADAM28 TNFRSF13C LAMA5 NID2 NUDT16 IQCN CALML4 HERC2P3 AQP1 RBM44 HSD11B1L RP11-514P8.6 COL6A1 PPP1R3E RP11-680G24.4 RP11-124L9.1 HNRNPA1P49 CCDC39 CAMKK2 ZDHHC14

Study: GSE135934
